Organism: Rattus norvegicus
Source: Enrichr library DrugMatrix
Set type: genes differentially expressed in rat or human cells and tissues after a compound
Resource: https://ntp.niehs.nih.gov/drugmatrix/

Up-regulated or higher (313):
Abhd8, Ace, Acsl4, Acsm2, Acta2, Adamts1, Adh1c, Adora3, Ahcy, Akr1d1, Alpk3, Ankrd13c, Ap2m1, Apcs, Apoa1, Apoa5, Apoe, Arf4, As3mt, Asgr1, Asgr2, Asxl1, Tat, Atf3, Atp1b1,
Azgp1, Bag3, Banf1, Bcap31, Bsg, Btg2, C1qa, C1qb, C1qbp, C1qc, C4bpb, Ca5a, Calm2, Canx, Capn15, Ccl6, Ccng1, Ccnl1, Ccs, Cd14, Cd302, Cdc50a, Cdkn1a, Cdo1, Cebpd,
Cela1, Cept1, Ces1e, Chka, Chst10, Churc1, Cldn3, Clpx, Cltc, Cnn3, Cops9, Cp, Cpeb4, Creg1, Crem, Cth, Ctsl, Ctss, Cxcl1, Cyb5a, Cycs, Cyp1a2, Cyp2a2, Cyp2c22, Cyp2c6,
Cyp2e1, Cyp3a23-3a1, Cyp51, Dapk1, Dcxr, Ddx27, Decr1, Degs1, Dennd5a, Depp1, Uox, Dstn, Dusp2, Ece1, Eif3h, Eif4a1, Eif4e, Eif5, Emc3, Enc1, Ephx1, Ets2, F10, Faap24, Fetub,
Fgf9, Fh, Fkbp1a, Fmo3, Fmo5, Gadd45a, Gchfr, Gck, Gclm, Gem, Ghdc, Gjb1, Gldc, Glod5, Glul, Glyatl2, Gnmt, Grpel1, Gstm1, Gsta3, Gstt3, HIAT1, Hmga2, Hmgcr, Hmgcs1, Hmox1,
Hp, Hspa8, Hspb8, Hspe1, Icam1, Idi1, Ifrd1, Igfbp2, Il6r, Inhbe, Inmt, Ipo7, Itih4, Itpa, Ivns1abp, Kcna2, Kdelr2, Klf6, Pnp, Kmo, Lamtor2, Lcn2, LOC120101643, LOC679725, Lrp11,
Lurap1l, Lyve1, Mat1a, Mbl1, Mdh2, Mfsd2a, Mgat3, Minpp1, Mmp2, Mpc1, Mrps30, Mrps5, Msmo1, Mtarc2, Mtss1, Mtus1, Ndel1, Ndfip1, Ndufa5, Nedd8, Net1, Nipsnap1, Nlgn2, Nme1, Nme2,
Nop58, Npm1, Nptxr, Nqo1, Nr1h4, Nr1i2, Nrbp2, Nudt4, Nupr1, Orm1, Os9, Osbpl9, Pabir1, Papss1, Parp16, Pbld1, Pdcd6, Pdlim1, Pecr, Pef1, Perp, Pgap6, Pgcka1, Pgrmc1, Pkdcc,
Pld2, Plg, Pnpla2, Pnrc1, Popdc2, Ppif, Ppp2ca, Ppp4r3a, Prdx1, Proc, Psma2, Psma6, Psmb2, Psmb7, Psmc1, Psme1, Rab5if, Rai14, Rapgef5, Rbis, Rbp1, Rcl1, Retreg1, RGD1561181, RGD1563521,
RGD1564906, RGD1565157, Rheb, Rida, Rnf128, Rnf139, Rpl10, Rpl23, Rpl39, Rps10, Rps17, Rps20, Rps3a, Rpsa, Sar1b, Sc5d, Scn4a, Sdcbp, Sds, Sec22b, Selenof, Selenop, Sephs2, Serpina10, Serpina3n,
Serpini2, Slc10a1, Slc20a1, Slc22a18, Slc25a20, Slc2a2, Slc37a4, Slc38a2, Slc3a2, Smad5, Sod2, Sorbs1, Spp2, Sqle, Srsf11, Srsf5, Stard10, Stat3, Stradb, Sub1, Sult1a1, Sult1b1, SULT1C1, Sult1e1, Tacr1,
Tbca, Tfrc, Tgoln2, Timm10, Timm8a1, Tm4sf4, Tmed9, Tmem205, Tmem256, Tmt1a, Tnf, Tnfrsf12a, Tpm4, Tpt1, Tsc22d3, Tsku, Tspan12, Tubb4b, Ubald1, Ube2b, Ubl3, Ugdh, UGT1A6, Ugt2b15, Unc50,
Upb1, Uqcrc2, Use1, Usp14, Vmp1, Vps29, Vps51, Vtn, Ywhag, Zfp189, Zfp354a, Zfp36

Down-regulated or lower (287):
Gspt1, Acy1, Spcs3, Pfkfb1, Xpo7, Dusp3, Acox1, Furin, Hsd17b6, Ptpa, Helz2, C2, Sypl1, Comt, Gckr, Ndufb8, Serf2, Dnpep, Uqcrh, Dgat2, Dus1l, Fahd2a, Ldhal1, Hsd17b10, C17h6orf62-ps1,
Alad, Ppp1r3c, Grhpr, P4hb, LOC366772, Mpnd, Ca3, Acaa2, Plpp3, Akr1a1, Eef1b2, Etfb, Plcg1, Acadvl, Eci3, Itih3, Fbxo9, Hspa5, Cyp2f4, Gda, Slc22a7, Qprt, Serpina3m, Tpsb2, Mgst1,
Tcp1, Hacl1, Prkag1, Rps19, Cisd3, Mst1, Scp2, Acsl1, Ftcd, Serpind1, LOC100125365, Me1, Echs1, Cxcl12, Slpi, Laptm4b, Slc25a10, Fth1, Ldha, Pck1, Eif4g2, Dnajc3, Cpn1, Cmpk1, Fmo1,
Ubl4a, Cpb2, Cmbl, Atp5mc1, Mrps24, Alcam, Mrps7, Rps11, Copb2, Rps15, Acaa1b, Eef2, Fads1, Prph, C9, Serp1, C13h1orf115, Cavin3, Retsat, Isca2, Psme4, Camk1, Rnf10, Arap1, G6pc1,
Nfe2l2, Fads2, Coa5, Hbs1l, Tst, Anapc5, Tmpo, Clp1, Sult2a1, Rcbtb2, Dexi, Wbp1l, Cyp4f6, Fgb, Lipc, Mtch2, Prg2, Tmem176a, Stac3, Dlc1, Atp5po, Suclg1, Nr1h3, Mrps16, Aadac,
Mgat4b, Acadl, Mtarc1, Pts, Alb, Fabp1, Kat2b, Rpl10a, Sdhb, Rpl6, Acp2, Cul3, Cdc42, Notch2, Atp6v0b, Napa, Swi5, Ccdc47, Ndufs7, Shmt2, Plbd2, Amfr, Ehhadh, Prodh2, Ces1c,
Dab2ip, Rarres2, Pfdn1, Cpa1, Mpp1, Pgrmc2, Gsta2, Gc, Acly, Ethe1, Tmem150a, Nit2, Gnpnat1, Cdipt, Mrpl15, Pah, Apoa2, Nsdhl, Baat, Pon1, Gamt, Pitpnb, Nt5e, Pacsin3, Tmem126a,
Bach1, Kank1, Prkd3, HSD3B, Sparc, Serpina3c, Mrps35, Bkgd, Psmg1, Nrep, Uso1, C3, Dpys, Gbe1, Maob, Secisbp2l, Avpr1a, Cxxc5, Aldh3a2, Adtrp, Acads, Csad, Srd5a1, Csrp1, Enpp1,
Bzw1, Urod, Babam2, Herpud1, Rpl29, G0s2, Hrg, Slc34a2, Ang, Zfp36l1, Slc22a1, Ibsp, Erp29, Adipor2, Prlr, Apoc1, Sdf2l1, Oaf, Pxmp2, Ddx6, Pmpca, Anapc11, Rmnd5a, Acox2, Abcc6,
Fabp7, Fam120a, Lman1, Ip6k1, Tmcc2, Asic3, Pklr, Vkorc1, Gucy1b2, Dhrs3, Ugp2, Tln2, Hal, Pemt, Serping1, Khk, Alas2, Cideb, Tmem147, Slc25a30, Atp5f1c, C18h18orf32, Timm21, Ddc, Cox7b,
Sumo3, Puf60, Pgk1, Hmgn1, Psmc2, Cyp2c11, Hectd1, Smpd1, Dnase1l3, Hao2, Ei24, Stt3b, Hsd17b2, Bola3, Snw1, Akap8l, Mlycd, Gne, Osgin1, Mrpl28, Stat2, Fasn, Atp5mc3, Pdia3, Rrbp1,
Brox, Rps6, Copz1, Ltbp4, Samm50, S100a9, Map2k5, Wfdc2, Lrp1, Tsc22d1, Tpcn1, Pigr

Set: Albendazole-62 mg/kg in Corn Oil-Rat-Liver-5d
